Organism: Mus musculus
Source: Enrichr library RNAseq Automatic GEO Signatures Mouse
Set type: genes differentially expressed between conditions of a GEO RNA-seq study

Up-regulated or higher (250):
2410002F23Rik, 2610005L07Rik, 6820431F20Rik, Abce1, Abcf2, Abtb2, Adam19, Adsl, Aen, Ahcyl1, Aimp2, Ankrd28, Ap1s3, Aqr, Atad3a, Bcat1, Bltp3b, Bms1, Bysl, C1qbp, Carm1, Ccl20, Ccr2, Cd160, Cdc14a,
Chchd4, Cluh, Ccr4, Cobll1, Colgalt1, Creb3l2, Ctps1, Cysltr1, Ddx18, Ddx27, Ddx51, Ddx56, Dhx33, Dhx37, Dis3, Dkc1, Dnaja3, Dnajc11, Dnajc2, Dock11, Dph2, Eaf1, Ebna1bp2, Eef1e1, Eif1a,
Eif3b, Eif5b, Elac2, Elp1, Ercc1, Ero1a, Esf1, Exosc2, F2r, Flnb, Fndc3a, Ftsj3, Gemin5, Gm10557, Gm21092, Gm21769, Gm6483, Gnl2, Gnl3, Gramd1b, Grwd1, Gtf2a1, Gtf2f2, Heatr1, Hk2,
Cpd, Hook3, Iars1, Ibtk, Ifrd2, Il13, Il17a, Il17f, Il3, Il4, Il5, Inhba, Ipo4, Ipo5, Itgav, Kcnk5, Klhl21, Knop1, Ksr1, Lap3, Larp1, Larp4, Lig3, Lrch1, Lyar,
Malt1, Map3k5, Mapkbp1, Mat2a, Mdfic, Mdn1, Mettl13, Mims1, Mmp10, Mmp13, Morc2a, Mphosph10, Mrps2, Mrto4, Mtap, Mtrr, Mybbp1a, Naa25, Naa50, Naf1, Nat10, Ncs1, Ndufaf4, Nhp2, Niban2,
Nle1, Nob1, Noc2l, Noc3l, Noc4l, Nol11, Nol6, Nol8, Nol9, Nolc1, Nop16, Nop2, Nop58, Nsun2, Nsun5, Nufip1, Nup188, Olr1, Otud4, Pdcd11, Perp, Pes1, Pgs1, Piezo1, Plek,
Pno1, Polr1a, Polr1b, Polr1e, Polr3e, Polr3g, Pou2af1, Pou2f2, Ppa1, Ppan, Ppat, Ppid, Ppif, Psmd7, Ptcd3, Pum3, Pus7, Pwp2, Qtrt2, Rab11fip3, Rassf8, Rcc1, Rcl1, Rhbdf2, Rpf2,
Rragd, Rrn3, Rrp12, Rrp15, Rrp1b, Rrp9, Rrs1, Runx2, Ruvbl1, Sack1g, Scg2, Sdad1, Sema7a, Sfi1, Sgms2, Shmt1, Shtn1, Sik3, Sinhcaf, Sipa1l2, Slc19a1, Slc1a5, Slc5a3, Slc5a6, Slc7a5,
Smyd5, Snapc4, Socs2, Spout1, Srm, St6galnac4, Stat5a, Sv2c, Syp, Sytl3, Tars1, Tcerg1, Thap4, Tma16, Tmem201, Tnfrsf26, Tomm40, Tomm70a, Tpbg, Trmt6, Trmt61a, Trpm6, Tsr1, Ttc39b, Txnrd1,
Ubash3b, Ubqln4, Uck2, Umps, Urb1, Usp31, Usp6nl, Utp15, Utp18, Utp4, Utp6, Vkorc1l1, Wdr12, Wdr3, Wdr43, Wdr46, Wdr5, Wdr55, Wdr75, Wdr77, Wiz, Xpot, Zeb2, Zfp827, Zmynd19

Down-regulated or lower (250):
4930523C07Rik, Abca1, Abcc4, Abcg1, Adgre5, Adora2a, Anxa6, Arhgap4, Arhgap45, Arhgap9, Arhgef1, Arl13b, Arl5b, Arl5c, Armcx2, Arrb1, Asap1, Atg2a, Atp6v0d1, B4galnt1, Bcl6, Bex3, Btg2, C2cd5, Calcoco1,
Card11, Cbarp, Cbx4, Ccl3, Ccl4, Ccnd3, Ccr7, Cd27, Cd3g, Cd86, Cdc42se2, Cdk19, Celsr1, Clip1, Clk1, Coq10b, Cpne8, Crbn, Crebrf, Crim1, Csrp1, Ctdsp2, Ctsd, Ctss, Cxcr3,
Cytip, Ddx3y, Def6, Dennd4a, Dnajb4, Dock8, Dusp1, Dusp14, Egr1, Egr3, Ehmt2, Eif2s3y, Elovl5, Ephx1, Ergic1, Ets2, Evl, Ezr, Fam168a, Fam43a, Fmo1, Fos, Fosb, Foxo3, Galnt6,
Gbp3, Gbp4, Gla, Glipr2, Gltp, Gnai2, Gpr171, Gpr55, Grk2, Gvin2, Gypc, H2-Q7, H2-T22, Hadhb, Hectd4, Helz, Ifnar1, Ifng, Ifngr1, Ighm, Igtp, Iigp1, Ikbke, Il21r, Il27ra,
Il6ra, Inpp5d, Irag2, Irak2, Irf1, Irgm1, Irgm2, Itga6, Itgae, Itgb7, Itpkb, Itpr3, Jakmip1, Jmy, Jund, Kcnab2, Kit, Klf4, Ldb1, Lgals9, Limd2, Lmna, Lpin1, Lsp1, Maff,
Map3k1, Map4k1, Maz, Mfap1a, Mical3, Mideas, Mknk2, Mllt3, Mob3a, Mppe1, Mroh1, Mrtfa, Mxd4, Myo18a, Nab2, Nampt, Ncoa1, Ndrg3, Neurl3, Nfatc2, Nr4a2, Oat, P2ry10, Pacs1, Parvg,
Pbxip1, Pdcd4, Pecam1, Phf21a, Pik3r1, Pitpnc1, Pkn1, Pnpla7, Ppard, Ppm1h, Ppp1r12b, Ppp2r5c, Ppp3ca, Prex1, Prkacb, Pkd1, Psmb9, Ptger1, Ptprcap, Rac2, Rasgef1b, Rasgrp2, Rassf2, Rfx1, Ripor2,
Sapcd1, Saraf, Scd2, Selenop, Serpine1, Sgip1, Sh3bp1, Sidt1, Sik1, Sipa1l3, Ski, Slamf7, Slc38a6, Slc44a2, Slfn8, Smad7, Smpdl3a, Sorl1, Sp100, Sptbn1, Srgap2, Ssbp3, Ssh1, Ssh2, St8sia1,
St8sia6, Stat1, Stk10, Stk39, Stk4, Syt11, Taok3, Tapbp, Tbx21, Tcf7, Tcp11l2, Tecpr1, Tex2, Tgfbr3, Tgtp2, Timp2, Tle5, Tmem164, Tmem50a, Tmx4, Tnfrsf19, Tnfrsf1b, Tnk2, Tob2, Tpcn1,
Trp53inp2, Tsc22d3, Ttc7, Ttyh3, Tuba1a, Tubb2a, Tut4, Txnip, Ubald2, Ube2h, Usp2, Vav2, Vps37b, Was, Wdr6, Wdtc1, Whrn, Wls, Ypel3, Zbp1, Zbtb10, Zbtb4, Zc3hav1, Zdhhc15, Zer1

Set: T-Bet Stat6 Il-9-Mediated Dermatitis-Like GSE156288 3
Study: GSE156288
